Gene list: EVX1AS CJ9 stem cells knockout GSE70419
Species: Mus musculus
Database: Enrichr library RNA-Seq Disease Gene and Drug Signatures from GEO
Study: GSE70419
Set type: genes differentially expressed between conditions of a GEO RNA-seq study
Resource: http://www.ncbi.nlm.nih.gov/geo/

Up-regulated or higher (499):
2310022B05Rik, Abca2, Abcc4, AC152063, Acaca, Acly, Adam23, Adamts15, Adarb2, Adgrl1, Agap1, Ago2, Agpat3, Ahcyl1, Akap12, Aldoa, Ank3, Ankrd11, Ankrd27, Anp32a, Anp32b, Apoe, Aqr, Arglu1, Arhgef10,
Arhgef18, Arid2, Arl4c, Asns, Asxl1, Atp10d, Atp5if1, Auts2, B3gnt7, Bahcc1, Baz2a, Bcat2, Bend3, Brd4, Bst2, Btbd2, Bub1b, Ca4, Cacng7, Cad, Calm2, Camsap3, Carm1, Castor2, Cbx5,
Cbx6, Ccnb1, Ccnb2, Cct5, Cdca7, Cds2, Cdt1, Cecr2, Chd3, Chd6, Chd7, Chd9, Ckap5, Cmah, Cmtm4, Cnot1, Col18a1, Cops7a, Crmp1, Ctbp2, Ctc1, Ctdsp2, Cyfip2, Nopchap1, Dclk2,
Ddb1, Ddit4, Ddx39b, Dgkd, Dhcr7, Diaph1, Dnajc8, Dnmt1, Dnmt3a, Dnmt3b, Dst, Dut, E2f4, Eef1a1, Eef1b2, Eef1g, Eef2, Egr1, Eif4b, Eif4ebp1, Eno1, Eno1b, Epb41, Epcam, Epn1,
Erdr1x, Ewsr1, Fads2, Fam193b, Fasn, Fdps, Fgd1, Fgf5, Fkbp4, Fkbp5, Fkbp9, Fndc3c1, Foxi3, Ftl1, Fubp1, Fzd7, G3bp2, Galk1, Gapdh, Gars1, Gart, Gcat, Gigyf2, Gipc1, Gja1,
Gldc, Glg1, Gm10052, Gm10123, Gm10175, Gm10275, Atp6-ps, Uba52rt, Gm12918, Gm13237, Gm15500, GM15662, Gm4332, Gm5537, Gm5641, Rps7-ps3, Gm7536, Gm9843, Gnpat, Gpc1, Gpd2, Grb10, Grb7, Grik3, Gtf2i,
H2az1, Hcfc1, Hdgf, Hif3a, Hirip3, HIST1H2AP, Hjurp, Hmga1, Hmga1b, Hmgb2, Hmgcs1, Hmgn5, Hmgxb4, Hnrnpa1, Hnrnpa2b1, Hnrnpf, Hnrnpk, Hnrnpl, Hnrnpul1, Hs6st1, Hsp90aa1, Hsp90ab1, Hspd1, Hspe1, Htt,
Huwe1, Iars1, Ide, Igf2bp2, Igfbp2, Ilf3, Ipo5, Iqgap2, Iqsec1, Jarid2, Jph1, Jund, Kars1, Kcnj3, Kdm1a, Kif1a, Kif21a, Klf13, Kmt5c, L1td1, Larp1, Larp7, Lars1, Lars2, Ldha,
Leng8, Lig1, Lin28a, Llgl1, Lrp2, Lss, Ltbp4, Macf1, Map3k4, Mapk3, Maz, Mbtps1, Mcm2, Mcm3, Mcm4, Mcm5, Mcm6, Mcm7, Mdc1, Mdk, Megf8, Mid1, Mif, Mki67, Mkrn1,
Mmp2, Msh2, Msh6, Msi1, mt-Co1, Mt1, Mt2, Mta1, Mtcl1, Mthfd1, Mthfd1l, Mtss1, Mvd, Mycbp2, Myh10, Myo10, Myo5a, Myrf, N4bp1, Naca, Nacc1, Naf1, Nanog, Nap1l1, Nasp,
Nav2, Ncapd2, Nedd4, Notch3, Npm1, Ca2, Nr6a1, Nucleolin, Nup133, Nup188, Nup205, Nup210, Nutf2-ps1, Obsl1, Odc1, Ogdhl, Otx2, Paics, Pald1, Pask, Pcbp1, Pcbp2, Pdk1, Pdzd4, Pfkl,
Pfkm, Pgam1, Pgk1, Phc1, Phf21a, Phf3, Phgdh, Pi4ka, Piezo1, Pim2, Pkm, Plcg1, Plcg2, Plekha1, Plekha7, Plekhf2, Plekhg2, Pls3, Plxnb2, Pnisr, Pold1, Pold2, Pole, Pou5f1, Ppia,
Ppp4r4, Prr36, Prrc2b, Psat1, Psip1, Psmd1, Psme4, Ptma, Ptprs, R3hdm1, Rab11fip1, Rab11fip4, Rabl6, Rack1, Rad50, Ran, Rbbp7, Rbm3, Rbm33, Rbmxl1, Rbpms, Rbpms2, Rcor2, Rfc1, Rnf187,
Rpl10, Rpl10-ps3, Rpl10a, Rpl11, Rpl13, Rpl13a, Rpl14, Rpl17, Rpl18, Rpl18a, Rpl19, Rpl21, Rpl22, Rpl23, Rpl23a, Rpl24, Rpl26, Rpl27-ps3, Rpl27a, Rpl28, Rpl28-ps1, Rpl3, Rpl3-ps1, Rpl31, Rpl31-ps8,
Rpl32, Rpl35, Rpl35a, Rpl36, Rpl36a, Rpl37, Rpl37a, Rpl38, Rpl4, Rpl41, Rpl6, Rpl7, Rpl7a, Rpl8, Rpl9, Rplp1, Rplp2, Rps10, Rps11, Rps12, Rps12-ps3, Rps13-ps1, Rps14, Rps15, Rps15a,
Rps16, Rps16-ps2, Rps17, Rps18, Rps19, Rps2, Rps2-ps10, Rps20, Rps21, Rps23, Rps23-ps1, Rps25, Rps26, Rps27, Rps27a, Rps28, Rps29, Rps3, Rps3a1, Rps3a2, Rps3a3, Rps4x, Rps5, Rps6, Rps6-ps4,
Rps6ka2, Rps8, Rps9, Rpsa, Sall1, Sall2, Sars1, Satb1, Scaf4, Scd1, Sema4d, Serbp1, Serinc5, Set, Setd5, Sf3b3, Sfrp1, Sh3d19, Sinhcaf, Slain1, Slc16a1, Slc16a2, Slc16a3, Slc20a2, Slc25a39,
Slc27a2, Slc39a8, Slc3a2, Slc45a4, Slc68a1, Slc7a3, Slc7a5, Slit3, Smo, Sned1, Snrpn, Sort1, Sox12, Sox2, Sox3, Spg11, Sptb, Sptbn2, Srebf2, Srrm1, Srrm2, Steap3, Sulf1, Sumo2, Syne2,
Tcf7l1, Tcp1, Tcte2, Tead2, Tecr, Tenm3, Terf1, Tet1, Thsd7a, Tmem131, Tmem94, Tmpo, Tomm20, Top2a, Tpi1, Trap1, Trh, Trim24, Trim67, Ttll4, Tuba1b, Tuba4a, Tubb5, Tubb4a, Tyro3,
Ube2k, Ubr5, Ubr7, Ucp2, Uhrf1, Usp10, Usp28, Usp7, Utf1, Utp14a, Vegfb, Wasf1, Wdfy1, Wdr5, Wiz, Ybx1, Ywhae, Zcchc3, Zfp608, Zic2, Zic3, Zic5, Zmynd8, Zfp106

Down-regulated or lower (498):
Abhd4, Abl2, Acin1, Acta1, Acta2, Actb, Actg1, Actn1, Actn4, Adipor1, Aff1, Ahctf1, Ahnak, Ahnak2, Ajuba, Akr1a1, Akt1, Akt1s1, Aldh2, Alox15, Amot, Amotl1, Amotl2, Anxa2, Anxa3,
Anxa5, Anxa6, Ap2m1, Aplp2, Arf1, Arf3, Arf4, Arhgap1, Arhgap23, Arhgap35, Arhgdia, Arhgef5, Arid3a, Arid3b, Arl8a, Arpc2, Arpc5, Ass1, Atn1, Atp11a, Atp1a1, Atp2a2, Atp5f1b, Atp6v0c, Atxn7l3,
Axin2, Basp1, Baz1a, Bcar1, Bcl2l1, Bcl9l, Bcor, Bex1, Bex3, Bhlhe40, Bmp1, Brd2, Bsg, Btg2, Cald1, Calr, Canx, Cap1, Capn2, Capns1, Capzb, Card10, Cavin1, Ccn1, Ccn2,
Ccnd1, Ccng1, Cd276, Cd81, Cdc42bpb, Cdc42bpg, Cdc42se1, Cdh1, Cdh2, Cdipt, Cdkn1a, Cdv3, Cep170b, Cfl1, Cgn, Chd8, Cherp, Chst12, Chst15, Cited1, Cited2, Ckb, Clcn5, Cldn4, Cldn6,
Clic1, Clptm1, Clta, Clu, Cmtm7, Cnn1, Cnn2, Cnn3, Cntfr, Col1a1, Col4a1, Col4a2, Col5a1, Copa, Copg1, Coro1c, Creb3, Creb3l1, Crip2, Cryab, Cs, Csf1, Csrp1, Ctnnd1, Ctsb,
Ctsd, Ctsl, Cul7, Cxcl16, Cyb5r3, Dad1, Dag1, Dda1, Ddr1, Ddx3x, Ddx5, Dennd2a, Dhcr24, Dlc1, Dlg5, Dlgap4, Dnajc5, Dnm2, Dock5, Drosha, Dsp, Dstn, Dusp1, Dusp14, Dusp4,
Dusp6, Dusp9, Dync1h1, Dysf, Epop, Eaf1, Ehd1, Eif1, Eif3a, Eif3b, Eif4g1, Eif4g2, Eif4h, Eif5a, Enah, Eomes, Epb41l1, Epha2, Erf, Evx1, F11r, Fat1, Fermt2, Fgfr1, Fhod1,
Fkbp10, Fkbp1a, Flna, Flnb, Flnc, Flt1, Fn1, Fndc3b, Fosl2, Foxm1, Fscn1, Fxyd6, Fzd10, Gab1, Gbp2, Gbp2b, Glipr2, Glmp, Glud1, Glul, Sap18b, Ncoa4-ps, Gm8730, Gnas, Gnb2,
Gpc3, Gprc5a, Gpx1, Gpx4, Grn, Gsn, Gtse1, H2ax, H3f3a, Hdac7, Hdlbp, Hmga2, Hnrnpc, Hnrnph1, Hspa5, Hspb1, Hspg2, Hyou1, Ier5, Igf2, Igf2bp1, Igfbp3, Igfbp4, Igsf9, Il6st,
Ilk, Ipo4, Ipo9, Itga3, Itga5, Itgb1, Itpkb, Jade2, Jun, Junb, Jup, Kctd10, Klf5, Kpnb1, Krt18, Krt19, Krt7, Krt8, Ktn1, Lad1, Lama5, Lamb1, Lamc1, Lamc2, Lamp1,
Lasp1, Lbr, Ldlr, Lgals1, Lgals3, Lhx1, Limk2, Lman2, Lmna, Lpp, Lrp10, Lrrc59, Lsr, Maged1, Map4, Map4k4, Map7d1, Mapk14, Mapk1ip1l, Mapkapk2, Marcksl1, Mbd6, Mdh2, Mdm2, Mest,
Mfge8, Midn, Mixl1, Mlec, Mlf2, Mmp14, Mprip, Msn, Msx1, Msx2, mt-Atp6, Mta2, Mtmr4, Myadm, Myc, Myh9, Myl12a, Myl6, Myo1c, Ncstn, Ndufs2, Nectin2, Nedd8, Nefl, Nefm,
Nfkb2, Niban2, Nid2, Nisch, Nme1, Nomo1, Nono, Nrp2, Nuak1, Nup50, Nynrin, Oat, P4hb, Pabpc1, Palld, Parva, Pcdhgc3, Pdgfa, Pdgfb, Pdia3, Pdlim7, Pea15a, Peg10, Peg3, Perp,
Pfkfb3, Pfn1, Pgd, Phlda1, Phlda2, Phlda3, Phldb1, Phldb2, Pip4k2c, Plaur, Plec, Plk2, Plp2, Plxna1, Podxl, Polr2a, Polr3d, Ppp1ca, Ppp1r10, Ppp1r13l, Ppp1r14b, Ppp1r18, Ppp2r5d, Prdx6, Prelid1,
Prmt1, Prmt5, Prpf19, Prpf8, Prr12, Prrc2a, Prrc2c, Prss23, Prtg, Psap, Psmb10, Psme1, Psme2, Ptbp1, Ptk7, Ptms, Ptpn14, Rab5c, Rac1, Rbm25, Rbms1, Rhob, Rnf10, Rnf44, Rnh1,
Rnpep, Rpl15, Rpn1, Rpn2, Rtn4, S100a10, S100a11, S100a6, Samd4, Scd2, Scube3, Sec24c, Sec31a, Sec61a1, Serpinh1, Sesn2, Setd1b, Sf3b4, Sfn, Sh3pxd2a, Sidt2, Slc16a10, Slc25a4, Slc2a1, Slc2a3,
Slc30a2, Slc38a1, Slc38a2, Slc38a4, Slc4a2, Slc6a6, Slc7a7, Slc9a1, Slmap, Smg5, Smg7, Soat1, Sorbs3, Sp5, Sparc, Spint1, Sprr2a2, Sptan1, Sptbn1, Sqstm1, Srcap, Srrt, Srsf2, Srsf6, Ssbp3,
St14, Supt6, Susd4, Synpo2l, Tacstd2, Tagln, Tagln2, Tapbp, Tbx3, T, Tceal9, Tcf25, Tgfb1, Tgfb1i1, Tgfb2, Tgm1, Thbs1, Timm17a, Timm23, Tln1, Tmsb10, Tmsb4x, Tnfrsf10b, Tnfrsf12a, Tnrc18,
Tor1aip2, Trp53, Tpm1, Tpm2, Tpm3, Tpm4, Tpr, Tpt1-ps3, Traf4, Trim35, Tsc22d1, Ttc28, Tuba1a, Tubb6, U2af2, Uba1, Uba52, Ubap2l, Ubb, Ubc, Ube2z, Uck2, Unc5b, Upp1, Utrn,
Vasp, Vat1, Vcl, Vdac2, Vim, Wdr1, Wdr26, Wnk1, Wnt10a, Wnt3, Wnt4, Wnt6, Ywhag, Ywhaq, Zdhhc5, Zfp36l1, Zfp703, Zfpm1, Zmiz1, Zfp568, Zswim8, Zwint, Zyx
